CPC009 MCF7 24H-BRD-K39829853-10.0
Homo sapiens, Enrichr library LINCS L1000 Chem Pert

Set type: genes differentially expressed after treatment with a drug or compound
Resource: https://clue.io/

Up-regulated or higher (103):
CREB1 RNF34 COL8A2 SMC1A ANKRD12 C2 TRIM13 ERAP1 GTSE1 ANP32A GRID2 CDHR1 DYNC1LI2 CAMK2B DDX31 EI24 BHLHE40 ATXN7L1 APEH BNC2 CD93 CD81 URI1 DLGAP4 POLE2
CCR9 CDC14A DKK3 ARID5B SPATA6 CEP76 CDH3 PTK2B ABCA5 HSD17B11 DNAL4 ADH5 CHRNG SNCA ADSL ATP6V1E1 FAM184A PTGDR HDGFL3 DNAJB4 GTF2H3 FKBP1A DIAPH2-AS1 SGF29 DNAJC6
APOE HCRT IDUA CCNH UTP25 BLOC1S1 CD7 USP14 CBLL1 CTRB2 CLN3 CACNB1 PLCE1 BLNK GYS1 MAIP1 CDC40 NCK2 UBQLN2 HTR3A C2CD5 FBXL12 ATP2B1 RIGI DDX6
AGPAT1 CRB1 EP300 INVS TACC2 GNA11 NOX1 ABCE1 ASRGL1 SLC27A3 GCAT CCL25 STK10 CPD AKR1C3 DPM2 ALG12 ACACA CGGBP1 CACNA1I CRIM1 DERA FAM135A CENPI CASKIN2
HEMK1 B3GALT2 ERLIN1

Down-regulated or lower (65):
- ADGRE3 (adhesion G protein-coupled receptor E3)
- ADSS2 (adenylosuccinate synthase 2)
- ALDH6A1 (aldehyde dehydrogenase 6 family member A1)
- ANAPC5 (anaphase promoting complex subunit 5)
- ANO10 (anoctamin 10)
- APBB2 (amyloid beta precursor protein binding family B member 2)
- ARHGAP28 (Rho GTPase activating protein 28)
- ARL1 (ARF like GTPase 1)
- ATP6V1D (ATPase H+ transporting V1 subunit D)
- ATP8B4 (ATPase phospholipid transporting 8B4 (putative))
- AXIN1 (axin 1)
- BATF (basic leucine zipper ATF-like transcription factor)
- BCL6 (BCL6 transcription repressor)
- BOP1 (BOP1 ribosomal biogenesis factor)
- BTD (biotinidase)
- CA12 (carbonic anhydrase 12)
- CBFA2T2 (CBFA2/RUNX1 partner transcriptional co-repressor 2)
- CDK10 (cyclin dependent kinase 10)
- CENPC (centromere protein C)
- CEP57 (centrosomal protein 57)
- CNOT4 (CCR4-NOT transcription complex subunit 4)
- CRYGB (crystallin gamma B)
- CRYGC (crystallin gamma C)
- CXCR4 (C-X-C motif chemokine receptor 4)
- DBN1 (drebrin 1)
- DHRS9 (dehydrogenase/reductase 9)
- DNAJC9 (DnaJ heat shock protein family (Hsp40) member C9)
- DR1 (down-regulator of transcription 1)
- DRAP1 (DR1 associated protein 1)
- DSN1 (DSN1 component of MIS12 kinetochore complex)
- DTNA (dystrobrevin alpha)
- ECEL1 (endothelin converting enzyme like 1)
- ELAVL4 (ELAV like RNA binding protein 4)
- EML3 (EMAP like 3)
- FXYD3 (FXYD domain containing ion transport regulator 3)
- G6PC2 (glucose-6-phosphatase catalytic subunit 2)
- GNAT1 (G protein subunit alpha transducin 1)
- GPX7 (glutathione peroxidase 7)
- GUCY1A2 (guanylate cyclase 1 soluble subunit alpha 2)
- H2AC6 (H2A clustered histone 6)
- HAVCR1 (hepatitis A virus cellular receptor 1)
- HFE (homeostatic iron regulator)
- HNF4A (hepatocyte nuclear factor 4 alpha)
- IARS2 (isoleucyl-tRNA synthetase 2, mitochondrial)
- LHX1 (LIM homeobox 1)
- MPP3 (MAGUK p55 scaffold protein 3)
- NQO2 (N-ribosyldihydronicotinamide:quinone dehydrogenase 2)
- NRG1 (neuregulin 1)
- NUDT7 (nudix hydrolase 7)
- OXCT1 (3-oxoacid CoA-transferase 1)
- PIK3R3 (phosphoinositide-3-kinase regulatory subunit 3)
- PLEKHH3 (pleckstrin homology, MyTH4 and FERM domain containing H3)
- PLPP3 (phospholipid phosphatase 3)
- PRAF2 (PRA1 domain family member 2)
- PTPN21 (protein tyrosine phosphatase non-receptor type 21)
- RADX (RPA1 related single stranded DNA binding protein, X-linked)
- RETSAT (retinol saturase)
- RNMT (RNA guanine-7 methyltransferase)
- RUNX1-IT1 (RUNX1 intronic transcript 1)
- SACK1E (scaffolding CK1 anchoring protein E)
- SCP2 (sterol carrier protein 2)
- TGFBR2 (transforming growth factor beta receptor 2)
- TIMM17B (translocase of inner mitochondrial membrane 17B)
- WASF3 (WASP family member 3)
- ZNF821 (zinc finger protein 821)
